# NR1I3 KO MOUSE GSE40120 CREEDSID GENE 3054 UP

Organism: Mus musculus (genes given as human orthologs)
Source: ChEA3 benchmark signatures
Content: genes that go up after a single transcription factor is knocked out, knocked down or overexpressed (GEO study)

Genes (312):
ABCD2, ABHD1, ACACB, ACKR1, ACOT4, ADAM10, ADAP2, ADAT2, ADHFE1, ADI1, AFM, AGL, AHCTF1, AIF1, AKR1D1, ALDH1B1, ALOX5AP, AMDHD1, ANKRD44, AP4M1, APCS, APOA4, AQP8, ARAP2, ARHGAP24,
ARHGAP5, ARHGAP6, ARHGEF18, ASIC5, ATM, ATP11A, AVPR1A, B3GALNT1, BCHE, BCKDHB, BCLAF1, BMAL1, CAMK1D, CAP1, CAVIN2, CCDC80, CCL5, CCNA2, CCNB2, CCND1, CD207, CD36, CD52, CD68, CDA,
CDC50A, CDH1, CDH2, CDK1, CDT1, CELSR1, CENPA, CETN2, CFAP20, CFH, CHAC2, CHKA, CITED2, CLASP2, CLEC1B, CLPX, CMTM8, COL15A1, COL1A2, COL3A1, COX18, COX6B2, CPTP, CRTAP, CSRP1,
CTSA, CTSC, CTSE, CTSF, CXCL12, CYB561, CYBA, CYBB, CYP2G1P, CYP7A1, DAG1, DAPK1, DDC, DDIT4, DENND2B, DERL3, DHCR7, DHFR, DHRS3, DSP, DUSP14, EBPL, EGR1, EHD3, ELOVL5,
EMC10, ENPEP, ENPP1, EVA1A, EVI2A, FABP5, FAM107B, FAM89A, FKBP5, FLVCR2, FMO3, FUT8, GABRB1, GAS2, GAS6, GBE1, GBP3, GBP7, GCK, GCLC, GLDC, GNB1, GPRASP1, GRK5, HACL1,
HEXB, HGFAC, HMGB2, HOMER2, HSD17B6, HSD3B2, HTATIP2, HYAL1, HYCC1, IAH1, IDO2, IFI44, IFI44L, IFITM1, IGFALS, IGFBP1, IGFBP2, IL18BP, INSIG2, ISYNA1, ITGB2, KDM2B, KLF10, L3HYPDH, LAPTM4B,
LCN2, LEAP2, LGALS3, LGALS3BP, LGALS4, LIG1, LIPA, LMO2, LNX1, LNX2, LRRC40, LUM, LY86, LYPLAL1, LYRM2, MAP2K6, MARCO, ME1, MKI67, MMD2, MMP14, MOCS1, MOSPD2, MST1, MTA1,
N4BP2L1, NAV2, NCKAP1L, NDRG1, NET1, NFIL3, NIBAN2, NNT, NR1I4, NSDHL, NT5C3A, NT5E, NTF3, NUCB2, NUDT16, NUP160, NUP210, ORM2, OSER1, OSGIN1, PACRGL, PAIP2, PAM, PAPSS1, PDGFC,
PDK1, PDK4, PDZRN3, PEX11A, PIK3CA, PKM, PLAC8, PLIN5, PM20D1, PNKP, POLDIP3, POP4, PRG4, PRLR, PRTN3, PRXL2B, PRXL2C, PTER, PTGR1, PTGS1, PTPRC, QPCT, RAB30, RAB3IP, RAC2,
RASSF5, RBP1, RCAN2, RCSD1, RETSAT, REV1, RGS16, RGS5, RHOD, RHOJ, RNF103, RPL17, RRM2, RTN4, RUSC2, S100A8, S1PR5, SAA3P, SAE1, SALL1, SBK1, SCPEP1, SDC1, SDC4, SDF2L1,
SEC14L4, SERPINA6, SH3BGRL2, SHISA5, SKI, SLC13A3, SLC16A1, SLC16A7, SLC26A1, SLC39A8, SLC3A1, SLC45A3, SLC46A3, SMOC1, SNHG5, SNHG6, SOCS2, SOD3, SPARC, SPP1, SPSB4, STAT5A, STMN1, TAB2, TCEAL8,
TENM3, TENT5C, TFAM, TFB2M, TFCP2, TFF3, TGFBI, THEMIS2, TK1, TM6SF2, TMEM150A, TMEM176A, TMEM37, TMEM98, TMSB4X, TNFAIP2, TOX, TRIM2, TSPAN12, TSTD1, TUBA1B, U2SURP, UBC, UBE2C, UBE2R2,
VEGFB, VNN1, VNN3P, VSIG4, WASF2, WDR62, WRNIP1, XDH, ZC3H18, ZNF292, ZNG1A, ZRANB2
